physostigmine-6226
Homo sapiens, Harmonizome dataset CMAP Signatures of Differentially Expressed Genes for Small Molecules

Set type: small molecule perturbation
Association: gene-small molecule associations by differential expression of gene following small molecule perturbation
Measurement: gene expression by microarray

Increased expression (100):
- CHKB (choline kinase beta)
- CACNA1A (calcium voltage-gated channel subunit alpha1 A)
- MYCL (MYCL proto-oncogene, bHLH transcription factor)
- PIK3IP1 (phosphoinositide-3-kinase interacting protein 1)
- INHBA (inhibin subunit beta A)
- DUSP3 (dual specificity phosphatase 3)
- SYNGR1 (synaptogyrin 1)
- KDM5A (lysine demethylase 5A)
- PRKDC (protein kinase, DNA-activated, catalytic subunit)
- LILRB2 (leukocyte immunoglobulin like receptor B2)
- GPATCH2L (G-patch domain containing 2 like)
- PLAAT2 (phospholipase A and acyltransferase 2)
- INPP5B (inositol polyphosphate-5-phosphatase B)
- HYAL3 (hyaluronidase 3)
- HAND1 (heart and neural crest derivatives expressed 1)
- TLE2 (TLE family member 2, transcriptional corepressor)
- ZBTB14 (zinc finger and BTB domain containing 14)
- CDK13 (cyclin dependent kinase 13)
- SERHL2 (serine hydrolase like 2)
- PPP3R1 (protein phosphatase 3 regulatory subunit B, alpha)
- MAB21L4 (mab-21 like 4)
- MIIP (migration and invasion inhibitory protein)
- ZNF287 (zinc finger protein 287)
- ID4 (inhibitor of DNA binding 4)
- STYK1 (STY kinase 1)
- FLJ11292
- SPINK5 (serine peptidase inhibitor Kazal type 5)
- MAST3 (microtubule associated serine/threonine kinase 3)
- CDHR2 (cadherin related family member 2)
- POM121L2 (POM121 transmembrane nucleoporin like 2)
- SSX1 (SSX family member 1)
- SLC5A2 (solute carrier family 5 member 2)
- LHX6 (LIM homeobox 6)
- DSCAM (DS cell adhesion molecule)
- CD52 (CD52 molecule)
- GADD45G (growth arrest and DNA damage inducible gamma)
- ZFPL1 (zinc finger protein like 1)
- DHX34 (DExH-box helicase 34)
- ATF7IP2 (activating transcription factor 7 interacting protein 2)
- FCMR (Fc mu receptor)
- UBE3A (ubiquitin protein ligase E3A)
- SLC7A8 (solute carrier family 7 member 8)
- ZYX (zyxin)
- RPL10 (ribosomal protein L10)
- ZNF318 (zinc finger protein 318)
- ZNF442 (zinc finger protein 442)
- ABLIM3 (actin binding LIM protein family member 3)
- IL11 (interleukin 11)
- BTK (Bruton tyrosine kinase)
- PHC3 (polyhomeotic homolog 3)
- STX7 (syntaxin 7)
- CFLAR (CASP8 and FADD like apoptosis regulator)
- NAG18
- TRMT9B (tRNA methyltransferase 9B (putative))
- TBC1D1 (TBC1 domain family member 1)
- DYRK2 (dual specificity tyrosine phosphorylation regulated kinase 2)
- PDE6B (phosphodiesterase 6B)
- CTNS (cystinosin, lysosomal cystine transporter)
- H2AC14 (H2A clustered histone 14)
- NOX5 (NADPH oxidase 5)
- TNFRSF21 (TNF receptor superfamily member 21)
- OTUD3 (OTU deubiquitinase 3)
- GPR27 (G protein-coupled receptor 27)
- TUT4 (terminal uridylyl transferase 4)
- DDX11 (DEAD/H-box helicase 11)
- RPGR (retinitis pigmentosa GTPase regulator)
- C1QTNF1 (C1q and TNF related 1)
- GRIP2 (glutamate receptor interacting protein 2)
- PSD3 (pleckstrin and Sec7 domain containing 3)
- MDM4 (MDM4 regulator of p53)
- ZNF440 (zinc finger protein 440)
- CNR2 (cannabinoid receptor 2)
- LRRC14 (leucine rich repeat containing 14)
- PDE4DIP (phosphodiesterase 4D interacting protein)
- AKAP10 (A-kinase anchoring protein 10)
- IGSF1 (immunoglobulin superfamily member 1)
- GP2 (glycoprotein 2)
- SPTLC2 (serine palmitoyltransferase long chain base subunit 2)
- PRB3 (proline rich protein BstNI subfamily 3)
- VPS26C (VPS26 endosomal protein sorting factor C)
- CORT (cortistatin)
- ABCA7 (ATP binding cassette subfamily A member 7)
- TOP6BL (TOP6B like initiator of meiotic double strand breaks)
- KCNG1 (potassium voltage-gated channel modifier subfamily G member 1)
- CLCN7 (Cl-/H+ antiporter 7)
- CFAP69 (cilia and flagella associated protein 69)
- MFAP3L (microfibril associated protein 3 like)
- FGF23 (fibroblast growth factor 23)
- VASH2 (vasohibin 2)
- BTBD7 (BTB domain containing 7)
- SYNC (syncoilin, intermediate filament protein)
- OCA2 (OCA2 melanosomal transmembrane protein)
- ENTPD7 (ectonucleoside triphosphate diphosphohydrolase 7)
- BCKDHB (branched chain keto acid dehydrogenase E1 subunit beta)
- CDK5R1 (cyclin dependent kinase 5 regulatory subunit 1)
- CYP17A1 (cytochrome P450 family 17 subfamily A member 1)
- KCNC1 (potassium voltage-gated channel subfamily C member 1)
- CUL4B (cullin 4B)
- PRB1 (proline rich protein BstNI subfamily 1)
- RUNX1 (RUNX family transcription factor 1)

Decreased expression (97):
- CDK3 (cyclin dependent kinase 3)
- XRCC2 (X-ray repair cross complementing 2)
- EPN3 (epsin 3)
- LOC730101 (uncharacterized LOC730101)
- TKFC (triokinase and FMN cyclase)
- SLC29A2 (solute carrier family 29 member 2)
- TNIP1 (TNFAIP3 interacting protein 1)
- TMEM115 (transmembrane protein 115)
- STXBP2 (syntaxin binding protein 2)
- ICE2 (interactor of little elongation complex ELL subunit 2)
- GALNT14 (polypeptide N-acetylgalactosaminyltransferase 14)
- FLVCR2 (FLVCR choline and putative heme transporter 2)
- PTBP2 (polypyrimidine tract binding protein 2)
- ACVR2B (activin A receptor type 2B)
- QTRT1 (queuine tRNA-ribosyltransferase catalytic subunit 1)
- WDCP (WD repeat and coiled coil containing)
- FBXO22 (F-box protein 22)
- BTBD3 (BTB domain containing 3)
- SLC2A8 (solute carrier family 2 member 8)
- SEMA4D (semaphorin 4D)
- C9orf40 (chromosome 9 open reading frame 40)
- FOXK2 (forkhead box K2)
- ZNF767P (zinc finger family member 767, pseudogene)
- NECTIN2 (nectin cell adhesion molecule 2)
- KCNMB3 (potassium calcium-activated channel subfamily M regulatory beta subunit 3)
- IRF9 (interferon regulatory factor 9)
- BEX4 (brain expressed X-linked 4)
- EML4 (EMAP like 4)
- TEAD3 (TEA domain transcription factor 3)
- STAG3L4 (STAG3 cohesin complex component like 4 (pseudogene))
- SUN2 (Sad1 and UNC84 domain containing 2)
- CNP (2',3'-cyclic nucleotide 3' phosphodiesterase)
- CASP3 (caspase 3)
- IMPACT (impact RWD domain protein)
- MRNIP (MRN complex interacting protein)
- GIT1 (GIT ArfGAP 1)
- DHX8 (DEAH-box helicase 8)
- RBL1 (RB transcriptional corepressor like 1)
- PPOX (protoporphyrinogen oxidase)
- ZNF675 (zinc finger protein 675)
- COL4A5 (collagen type IV alpha 5 chain)
- PAN2 (poly(A) specific ribonuclease subunit PAN2)
- EPPK1 (epiplakin 1)
- LMCD1 (LIM and cysteine rich domains 1)
- ERCC4 (ERCC excision repair 4, endonuclease catalytic subunit)
- WWC2 (WW and C2 domain containing 2)
- ARID3A (AT-rich interaction domain 3A)
- FOXD1 (forkhead box D1)
- RAB3IL1 (RAB3A interacting protein like 1)
- PCYT2 (phosphate cytidylyltransferase 2, ethanolamine)
- ZNF692 (zinc finger protein 692)
- PMP22 (peripheral myelin protein 22)
- PLD3 (phospholipase D family member 3)
- MAPKBP1 (mitogen-activated protein kinase binding protein 1)
- TPST1 (tyrosylprotein sulfotransferase 1)
- ZNF787 (zinc finger protein 787)
- CNKSR1 (connector enhancer of kinase suppressor of Ras 1)
- USP18 (ubiquitin specific peptidase 18)
- ZNF573 (zinc finger protein 573)
- H1-3 (H1.3 linker histone, cluster member)
- LDAF1 (lipid droplet assembly factor 1)
- GCA (grancalcin)
- PROCR (protein C receptor)
- ZNF408 (zinc finger protein 408)
- PRSS22 (serine protease 22)
- TCTN1 (tectonic family member 1)
- MORC3 (MORC family CW-type zinc finger 3)
- DUSP8 (dual specificity phosphatase 8)
- MC1R (melanocortin 1 receptor)
- SCML1 (Scm polycomb group protein like 1)
- CLCN5 (Cl-/H+ antiporter 5)
- ASPSCR1 (ASPSCR1 tether for SLC2A4, UBX domain containing)
- ZNF271P (zinc finger protein 271, pseudogene)
- RIGI (RNA sensor RIG-I)
- FUT1 (fucosyltransferase 1 (H blood group))
- KIAA0232 (KIAA0232)
- ZNF492 (zinc finger protein 492)
- H3C8 (H3 clustered histone 8)
- HAUS6 (HAUS augmin like complex subunit 6)
- ACTR3B (actin related protein 3B)
- OSGEPL1 (O-sialoglycoprotein endopeptidase like 1)
- RAD54L2 (RAD54 like 2)
- PIGH (phosphatidylinositol glycan anchor biosynthesis class H)
- SYNGR3 (synaptogyrin 3)
- ERCC5 (ERCC excision repair 5, endonuclease)
- LAMB2 (laminin subunit beta 2)
- ZDHHC18 (zDHHC palmitoyltransferase 18)
- THOP1 (thimet oligopeptidase 1)
- TRMT13 (tRNA methyltransferase 13)
- DNAJC12 (DnaJ heat shock protein family (Hsp40) member C12)
- CCNJ (cyclin J)
- MPI (mannose phosphate isomerase)
- ARID4A (AT-rich interaction domain 4A)
- FPGS (folylpolyglutamate synthase)
- IL17RA (interleukin 17 receptor A)
- RTL10 (retrotransposon Gag like 10)
- SMARCAL1 (SNF2 related chromatin remodeling annealing helicase 1)
